# LE-300

Organism: Homo sapiens
Source: Enrichr library LINCS L1000 Chem Pert Consensus Sigs
Set type: genes differentially expressed after treatment with a drug or compound
Resource: https://maayanlab.cloud/sigcom-lincs/#/Download

Up-regulated or higher (246):
ABHD2, ACAT2, ACP5, ACTA2, ADD3, AK5, ANP32B, APOBEC3G, APOL1, ARL4A, ARMCX2, ARPP21, ASRGL1, ATF5, ATP1B3, ATP8B1, AZGP1, BAZ1A, BCHE, BCL11A, BEX4, BTBD3, BTG3, BTN3A2, CA8,
CACNA2D2, CCDC86, CCNB1, CCND2, CD1C, CD38, CD52, CD59, CDC20, CDKN2C, CEP57, CHI3L1, CHMP4A, CHP1, CHRDL1, CHST2, CKS2, CNIH1, COL4A6, COLEC12, CRABP1, CRK, CSAD, CTSS, CTSW,
CX3CL1, CXCL1, CXCL13, CXCL3, CXCL6, CYBA, CYTIP, DBF4, DENND4C, DHRS2, DIP2A, DLK1, DPYD, EFHD2, EIF5, EIF5A, ELP1, EPN2, ERP44, EYA2, EZH2, FAM120A, FBXW12, FGF2, FNDC3B,
FOLR1, FXYD3, FZD10, GABRP, GALC, GALNT11, GALNT12, GAREM1, GCH1, GDF15, GLB1, GMPR, GOLGA8A, GPM6B, GPNMB, GRAMD1C, GREB1, GRIA2, GYG1, HAUS2, HERC6, HEXB, HEY1, HGF, HMG20B,
HMOX1, HSPA8, ID4, IFI27, IFI44L, IFI6, IFRD1, IL17RB, INTS6, ITGA10, ITGA4, ITM2A, KAZN, KLHDC10, KLK5, KRT23, KRT5, KRT7, KYNU, LBH, LDOC1, LGALS3, LONP2, LPAR6, LPXN,
LTF, LY6E, LY75, LYPD3, MAPK1, MAST4, MID1, MINK1, MLPH, MMP7, MPPED2, MT1E, MT1F, MT1M, MXRA7, MYBL1, MYLIP, NCALD, NEBL, NETO2, NFAT5, NFATC3, NMRK1, NPTX2, NR1D2,
NRIP3, NTRK2, NTS, OAS2, ORC5, OXTR, P2RX5, PCP4, PDIA4, PDLIM4, PDZRN3, PEG3, PENK, PGK1, PHKA1, PIK3IP1, PIK3R1, PIP, PLAGL1, PLCB4, PLCXD1, PLIN2, PLK1, PLPP3, PNMA8A,
POLE3, PON2, PPM1H, PRAME, PRKACB, PROM1, PRPF4, PRR11, PTCH1, PTGER2, PTN, PTPRN2, PYGB, QPCT, RACGAP1, RAD23B, RASGRP1, RBBP8, RFK, RHOBTB3, RNF167, RPS4Y1, SCAF4, SCG5, SCGB1D2,
SCGB2A1, SCGB2A2, SEMA5A, SERPINA1, SERPINA3, SERPINB9, SGK1, SKI, SLC25A14, SLC35G2, SLC6A14, SOSTDC1, SPRY2, SPTSSA, SRC, SRGN, STC2, STEAP1, SYNM, TARP, TBX3, TCF7, TCIM, TES, TEX10,
TFPI2, TGFBI, TGFBR3, TIA1, TLE4, TMEM123, TMSB15A, TMT1A, TP63, TRH, TSPYL5, UCHL1, VASP, WIF1, XYLT1, ZBTB20, ZBTB38, ZNF160, ZNF562, ZNF721, ZSCAN18

Down-regulated or lower (246):
ACAT1, ACTB, ADAM28, ADIPOR2, AFF1, AGT, AHNAK2, AIF1, AKAP8L, AKR7A2, AKR7A3, ALDH4A1, ALDOA, ALDOB, AMDHD2, ANK2, ANXA3, APOC3, ARHGDIB, ARID4B, ASMTL, ASPN, ASS1, ATF3, ATN1,
ATP6V0E2, AZU1, BASP1, BCAM, BHMT2, BIK, BPI, CAB39, CALCA, CARD10, CARMIL1, CAVIN3, CCN1, CCN2, CCN3, CCR7, CD36, CD55, CD74, CD93, CDA, CDC123, CDC25B, CDHR5, CDK14,
CELSR1, CERS2, CES1, CHST15, CHSY1, CLC, CLIC5, COL10A1, COL11A1, COL14A1, COL15A1, COL18A1, COL5A1, COMP, CPD, CRABP2, CRISPLD2, CRYBG1, CTSG, CTSH, CX3CR1, CXCL14, CXCL8, CYP1B1, DDAH2,
DEFA4, DEFB1, DEPP1, DNAJC6, DPYS, DPYSL2, EAF2, EGR1, EHD2, EIF5B, ELN, EMC2, ENO2, EPHA3, F13A1, FBLN1, FBXO28, FCER1G, FEZ1, FEZ2, FLOT1, FOXN3, FPGS, FUCA1, GAB2,
GADD45B, GATA6, GATM, GC, GCA, GNAI1, GPATCH8, GPRC5A, GSTA1, HACD1, HBD, HEBP2, HIP1, HIVEP1, HLA-DRA, HMGCS1, HOXC10, HOXC6, HSPA12A, ID2, IER2, IFITM3, IGFBP6, INSR, IQCE,
IRS2, ITGA7, ITGB2, KCTD12, KIAA0232, LAMB2, LAPTM5, LCP1, LGALS4, LOX, LOXL1, LRRC15, LST1, LTBP3, MALL, MAP4K4, MAPT, MARCKS, MCOLN1, MED20, MFAP5, MGST3, MS4A3, MSLN, MTPAP,
MXRA5, MYO1B, NACC2, NAT1, NAV3, NCF4, NCOR2, NFE2L1, NQO2, NR2F1, NXN, OBSL1, ODC1, OGA, OLFML2A, OLFML2B, P2RY2, PACS2, PCCB, PER3, PEX19, PGGHG, PI3, PIEZO2, PJA2,
PKM, PKP2, PLA2G2A, PLAU, PLG, PLK2, PLN, PLVAP, PODXL, PPL, PPOX, PSMD10, RARRES2, RASSF2, RCAN2, REG1A, REG3A, RGS5, RNASE2, RNASE3, RPS5, RPS6KA1, RREB1, RUNX1, S100A8,
S100A9, SC5D, SELENBP1, SELENOP, SEPHS1, SERPINB2, SERPINF1, SH3BP5, SHB, SHTN1, SLC1A3, SLC2A5, SLC5A6, SLC75A1, SOX11, SPINK1, SPRED2, STAB1, SUGCT, SYNPO, TAGLN, TBXA2R, TCF3, TCFL5, TGFA,
THBS1, THBS2, THNSL2, THY1, TIMP3, TM4SF4, TMEM176B, TNS3, TPP1, TRPM4, TSPAN8, TUBA1A, TUBB, TUBB2A, UPF2, VAT1, WNK1, XK, ZBED2, ZBTB18, ZFHX4
